Set: IMP4
Species: Homo sapiens
Database: Enrichr library LINCS L1000 CRISPR KO Consensus Sigs
Set type: genes differentially expressed after knockdown, knockout, mutation or overexpression of the named gene
Resource: https://maayanlab.cloud/sigcom-lincs/#/Download

Up-regulated or higher (245):
A2M, ABAT, ABCA1, ABCG1, ACTA2, AHR, AKAP9, AKR1B1, ALDH1A3, AMIGO2, ANKRD28, APBA2, AQP3, AREG, ARFGEF2, ARHGEF3, ASAP2, ASPH, ASPN, ATP6V0A4, BACH2, BRD4, BTBD1, BTG3, C1QA,
C1QB, CAMK2N1, CAPN2, CAPRIN2, CARD10, CAST, CCDC86, CCDC91, CCL20, CCN1, CCN2, CD163, CD93, CDCP1, CDKN1A, CFD, CKM, COCH, COL15A1, COL16A1, COL6A3, COL7A1, CSRNP2, CTPS1, CTSA,
CTSB, CUL1, CXCL10, CXCL13, DCN, DDX21, DIPK1A, DNAJC2, DNM1L, DOCK9, DST, DUOX2, DUSP5, EDNRA, EFHC1, EGR2, EMP1, ENTPD4, EPHA2, EPS8, ERGIC2, F13A1, F5, FAM50A, FAP,
FCGBP, FDX1, FEZ1, FHL2, FHOD3, FTSJ3, G0S2, GADD45A, GBP2, GFPT2, GNAS, GNG11, GNL2, GOLGA8A, GPX7, GREM1, HLA-DQA1, HOMER1, IFI27, IGFBP5, IL6ST, INA, INHBA, INHBB, IRF7,
IRS1, ISG15, ISG20, ITGA6, JAG1, JUN, KDSR, KIAA0753, KLF4, KLK10, KRT13, KRT14, KRT17, KRT23, KRT7, KRT81, KYNU, LAMB1, LAMB3, LAMC2, LIF, LMCD1, LRRN3, MAGEA12, MAGEA3,
MAGEA6, MAMLD1, ME3, MET, MICAL1, MLLT3, MMP12, MPPED2, MUC5B, MVP, MX1, MXRA5, NCAM1, NEBL, NELL2, NGRN, NINL, NOP2, NR4A2, NRCAM, NT5E, NXN, OPTN, OSBPL10, PBX3,
PCCB, PDE8B, PDGFC, PEG10, PEG3, PFDN2, PFN2, PHLDA1, PHLDA2, PHYH, PLA2G2A, PLAAT3, PLAT, PLAU, PLXDC1, PLXNA1, PMEPA1, PNMA8A, POLD4, POLR3E, POSTN, PRAME, PRSS21, PTN, PXN,
RAI14, RALA, RARRES2, RBMS1, RELB, RGCC, RHBDF1, ROBO1, RRAD, RRAGD, RRP12, RRS1, RXYLT1, S100A10, SAMD4A, SCCPDH, SCUBE2, SEMA3C, SERPINA1, SERPINA3, SERPINA5, SERPINF1, SGCE, SH3GLB1, SLC20A1,
SLC38A1, SMAD3, SNAI2, SNX13, SPATA20, SRPX, SSPN, STC1, STN1, SULF1, SYT17, TACC2, TAOK3, TFPI2, TGFA, TGM2, THBS1, THSD7A, TKTL1, TLK2, TNC, TNFRSF10B, TNFRSF21, TPP1, TPPP3,
TREM1, TRIM44, TUBB2B, TUBB6, UCP2, VAMP1, VCL, VSIG4, WASHC4, WDR7, WFDC1, WNK1, YBX3, YTHDF1, ZC3H12A, ZIC1, ZMAT3, ZNF354A, ZNF804A, ZNF91

Down-regulated or lower (247):
ACSM3 ADD3 ADI1 AK4 AKR1B10 ALDH3A1 AMACR ANP32E AP2M1 AP2S1 APOBEC3B ARL6IP1 ASCL1 ASF1B ASPM ATP10D ATP6V1B2 AURKA AURKB BAMBI BARD1 BEX1 BEX3 BIRC5 BLVRB
BST2 BUB1 CAB39 CCNA2 CCNB2 CD81 CDC20 CDC42 CDH1 CDK1 CDKN3 CDT1 CENPF CENPU CEP55 CHPF CIT CKS1B CKS2 CLC CLIC1 CLU CPOX CST3 CSTA
CTH CYB5A CYP4F2 CYP4F3 DAPK1 DCK DCXR DEPDC1 DHCR24 DHCR7 DHFR DLGAP5 DNMT3B DPYSL2 DSG1 DTL DTYMK E2F8 EAF2 EAPP EBP EIF1AY EIF4EBP1 ELANE ELOVL6
EMX2 ENO1 ERH ERLIN2 FAM117A FASN FBXO5 FGFR3 FNBP1 FOLR1 FTO FZD5 G3BP1 G6PD GAL GALNT6 GCA GCNT1 GINS1 GINS2 GOLPH3L GSTA1 GSTP1 GTSE1 HBB
HBD HELLS HERPUD1 HJURP HMG20B HMGB2 HMGB3 HMGCS1 HMGN5 HMMR IDI1 IGFBP2 IMPA2 INSIG1 KCNE4 KIF11 KIF14 KIF18B KIF20A KRT1 LAMP5 LANCL1 LAPTM4B LBR LEPR
LIG1 LILRA2 LMNB1 LMO2 LSM4 LTF MAD2L1 MAGED1 MAGT1 MAL MCM2 MCM5 MCM6 MELK MGAM MKI67 MPP1 MS4A3 MSMO1 MTTP MYBL2 NCAPG2 NCAPH NDC80 NEIL3
NEK2 NHERF1 NMU NPY NQO1 NRGN NTS NUCKS1 NUP62 NUSAP1 OIP5 P3H2 P4HB PBK PCLAF PCNA PDIA3 PDLIM2 PDZK1IP1 PELI2 PFKL PGAM1 PHGDH PIR PLK1
POLE2 PPP1R3C PRC1 PRG2 PROM1 PRUNE2 PSAT1 PSPH PSRC1 PTER PTGS2 PTPRN2 PTTG1 RACGAP1 RAD23B RAD54B RAPGEF5 RBM47 RBP1 REG3A RIDA RMI1 RNPS1 RPA3 RPS4Y1
RPS5 RRM2 RXRA S100A12 S100A9 SCD SELENBP1 SFPQ SHCBP1 SKP2 SLC15A2 SLC16A1 SLC37A4 SLC3A1 SLC4A4 SNRPB SORL1 SPAG5 SPC25 SQLE SRD5A1 STMN1 SUV39H1 TCEAL9 TECR
TFF3 TFPI TK1 TLR4 TMEM14A TMEM97 TMPO TPX2 TRIM28 TRMT5 TSPAN12 TSPAN13 TSPAN8 TTK TUBA4A TUBB TUBB4B U2AF1 UBE2C UBE2S VCAM1 VRK1
